Organism: Homo sapiens
Source: PTMsigDB
Category: sites that change under a drug in P100 assays

Proteins with sites that go up (68):
- ACAP2 (ArfGAP with coiled-coil, ankyrin repeat and PH domains 2): S521 up
- ADAR (adenosine deaminase RNA specific): S825 up
- AHNAK (AHNAK nucleoprotein): S5752 up
- AJUBA (ajuba LIM protein): S263 up
- ALS2 (alsin Rho guanine nucleotide exchange factor ALS2): S1335 up
- ANLN (anillin, actin binding protein): S323 up
- ARHGAP35 (Rho GTPase activating protein 35): S1179 up
- BAG3 (BAG cochaperone 3): S173 up
- C11orf58 (chromosome 11 open reading frame 58): S17 up
- CAP1 (cyclase associated actin cytoskeleton regulatory protein 1): S308 up
- CDK1 (cyclin dependent kinase 1): Y15 up
- CSNK2B (casein kinase 2 beta): S209 up
- DPYSL2 (dihydropyrimidinase like 2): S522 up; T509 up
- DUT (deoxyuridine triphosphatase): S4 up
- EIF4ENIF1 (eukaryotic translation initiation factor 4E nuclear import factor 1): S587 up
- EIF4G1 (eukaryotic translation initiation factor 4 gamma 1): S1185 up
- ERBIN (erbb2 interacting protein): S1179 up
- ETV5 (ETS variant transcription factor 5): S94 up
- GIGYF2 (GRB10 interacting GYF protein 2): S30 up
- HEXIM2 (HEXIM P-TEFb complex subunit 2): S53 up
- HMCES (5-hydroxymethylcytosine binding, ES cell specific): S295 up
- IGF2BP2 (insulin like growth factor 2 mRNA binding protein 2): S164 up
- INF2 (inverted formin 2): S589 up
- KHDRBS1 (KH RNA binding domain containing, signal transduction associated 1): S20 up
- KLC2 (kinesin light chain 2): S610 up
- LARP7 (La ribonucleoprotein 7, transcriptional regulator): S298 up; S261 up
- LIMA1 (LIM domain and actin binding 1): S604 up
- LIN54 (lin-54 DREAM MuvB core complex component): S310 up
- LMNA (lamin A/C): S22 up; S277 up; S404 up
- MARK3 (microtubule affinity regulating kinase 3): S419 up
- MCM2 (minichromosome maintenance complex component 2): S13 up
- MISP (mitotic spindle positioning): S394 up
- MTFR1 (mitochondrial fission regulator 1): S119 up
- MTUS1 (microtubule associated scaffold protein 1): S1245 up
- MVB12A (multivesicular body subunit 12A): S202 up
- NSD2 (nuclear receptor binding SET domain protein 2): S121 up
- NUMA1 (nuclear mitotic apparatus protein 1): S1225 up
- NUP107 (nucleoporin 107): S86 up
- PML (PML nuclear body scaffold): S505 up
- PPP1R1B (protein phosphatase 1 regulatory inhibitor subunit 1B): S45 up
- PRP4K (pre-mRNA processing factor kinase PRP4K): S93 up
- PRPSAP1 (phosphoribosyl pyrophosphate synthetase associated protein 1): S177 up
- PTGES3 (prostaglandin E synthase 3): S113 up
- RAD18 (RAD18 E3 ubiquitin protein ligase): S99 up
- RPL23A (ribosomal protein L23a): T42 up
- RPS3 (ribosomal protein S3): T220 up
- RPS6KA3 (ribosomal protein S6 kinase A3): T577 up
- RSL1D1 (ribosomal L1 domain containing 1): S361 up
- SAMD4B (sterile alpha motif domain containing 4B): S592 up
- SLBP (stem-loop histone mRNA binding protein): T171 up
- SMARCA5 (SNF2 related chromatin remodeling ATPase 5): S116 up
- SUGP1 (SURP and G-patch domain containing 1): S485 up
- SYNPO2 (synaptopodin 2): S930 up
- TASOR (transcription activation suppressor): T921 up
- TBC1D1 (TBC1 domain family member 1): S627 up
- TFPT (TCF3 fusion partner): S249 up
- THRAP3 (thyroid hormone receptor associated protein 3): S248 up
- TJAP1 (tight junction associated protein 1): S531 up
- TJP2 (tight junction protein 2): S702 up
- TK1 (thymidine kinase 1): S13 up
- TLE1 (TLE family member 1, transcriptional corepressor): S286 up
- TOP2A (DNA topoisomerase II alpha): S4 up
- TOP2B (DNA topoisomerase II beta): S1522 up; S1524 up
- TP53BP1 (tumor protein p53 binding protein 1): S500 up; S525 up
- YTHDC1 (YTH N6-methyladenosine RNA binding protein C1): S424 up
- ZFC3H1 (zinc finger C3H1-type containing): S949 up
- ZNF638 (zinc finger protein 638): T1851 up
- ZNF740 (zinc finger protein 740): S44 up

Proteins with sites that go down (66):
- BAIAP2 (BAR/IMD domain containing adaptor protein 2): S2 down
- STT3B (STT3 oligosaccharyltransferase complex catalytic subunit B): S498 down
- MACF1 (microtubule actin crosslinking factor 1): S1367 down
- IGF2R (insulin like growth factor 2 receptor): S2409 down
- RRP15 (ribosomal RNA processing 15 homolog): T19 down
- MACC1 (MET transcriptional regulator MACC1): S74 down
- ANKZF1 (ankyrin repeat and zinc finger peptidyl tRNA hydrolase 1): S361 down
- ZRSR2 (zinc finger CCCH-type, RNA binding motif and serine/arginine rich 2): S384 down
- LIMCH1 (LIM and calponin homology domains 1): S231 down
- SIN3A (SIN3 transcription regulator family member A): S860 down
- EDC3 (enhancer of mRNA decapping 3): S161 down
- HNRNPM (heterogeneous nuclear ribonucleoprotein M): S575 down
- CEP128 (centrosomal protein 128): S1008 down
- USP1 (ubiquitin specific peptidase 1): S327 down
- N4BP2 (NEDD4 binding protein 2): T1210 down
- SSH1 (slingshot protein phosphatase 1): S937 down
- AFF4 (ALF transcription elongation factor 4): S814 down
- MKI67 (marker of proliferation Ki-67): T1503 down; S357 down
- SVIL (supervillin): S707 down
- PCF11 (PCF11 cleavage and polyadenylation factor subunit): S777 down
- TC2N (tandem C2 domains, nuclear): S168 down
- PACS2 (phosphofurin acidic cluster sorting protein 2): S453 down
- DKC1 (dyskerin pseudouridine synthase 1): S494 down
- PCNP (PEST proteolytic signal containing nuclear protein): T139 down
- CLN3 (CLN3 lysosomal/endosomal transmembrane protein, battenin): S12 down
- NES (nestin): T315 down
- USP24 (ubiquitin specific peptidase 24): S1141 down
- GFPT1 (glutamine--fructose-6-phosphate transaminase 1): S261 down
- PRMT2IP (PRMT2 interacting protein): S586 down
- CNOT12 (CCR4-NOT transcription complex subunit 12): S1158 down
- SMARCAL1 (SNF2 related chromatin remodeling annealing helicase 1): S112 down
- TRA2B (transformer 2 beta homolog): S97 down
- KIF20A (kinesin family member 20A): S878 down
- MLF2 (myeloid leukemia factor 2): S238 down
- AKAP12 (A-kinase anchoring protein 12): S514 down
- RPRD1B (regulation of nuclear pre-mRNA domain containing 1B): S134 down
- ZC3H18 (zinc finger CCCH-type containing 18): S487 down
- BCLAF1 (BCL2 associated transcription factor 1): S268 down
- PLEKHG1 (pleckstrin homology and RhoGEF domain containing G1): S497 down
- PLEC (plectin): S4382 down
- AUTS2 (activator of transcription and developmental regulator AUTS2): S1233 down
- DNTTIP1 (deoxynucleotidyltransferase terminal interacting protein 1): S161 down
- REXO4 (RNA exonuclease 4): S15 down
- EIF4B (eukaryotic translation initiation factor 4B): S422 down
- OBI1 (ORC ubiquitin ligase 1): S719 down
- PUM1 (pumilio RNA binding family member 1): S209 down
- MAP1B (microtubule associated protein 1B): T1949 down; S1501 down
- TDRP (testis development related protein): S173 down
- SH3GL1 (SH3 domain containing GRB2 like 1, endophilin A2): S288 down
- CEP131 (centrosomal protein 131): S78 down
- LEMD2 (LEM domain nuclear envelope protein 2): S499 down
- CEP170 (centrosomal protein 170): S359 down
- KIFC3 (kinesin family member C3): S805 down
- NDUFV3 (NADH:ubiquinone oxidoreductase subunit V3): S105 down
- RERE (arginine-glutamic acid dipeptide repeats): S1266 down
- PI4KB (phosphatidylinositol 4-kinase beta): S511 down
- HJURP (Holliday junction recognition protein): S412 down
- EPB41 (erythrocyte membrane protein band 4.1): S684 down
- TNIK (TRAF2 and NCK interacting kinase): S769 down
- DYNC1I2 (dynein cytoplasmic 1 intermediate chain 2): S81 down
- VIM (vimentin): S144 down
- TRIM33 (tripartite motif containing 33): S1119 down
- TPD52 (tumor protein D52): S176 down
- PHLDB1 (pleckstrin homology like domain family B member 1): S419 down
- SRSF11 (serine and arginine rich splicing factor 11): S449 down
- SERBP1 (SERPINE1 mRNA binding protein 1): S197 down; S197 down

Proteins with sites that go both ways (6):
- MICALL1 (MICAL like 1): S295 down; S471 up
- NOLC1 (nucleolar and coiled-body phosphoprotein 1): S508 down; S538 down; S698 up
- NPM1 (nucleophosmin 1): S242 up; S139 down
- PTPN1 (protein tyrosine phosphatase non-receptor type 1): S50 down; S118 up
- SRRM1 (serine and arginine repetitive matrix 1): S450 down; S874 down; S638 up; S560 up; S562 up
- SRRM2 (serine/arginine repetitive matrix 2): S2702 down; S297 up

Signature: AR A014418
